Organism: Rattus norvegicus
Source: Enrichr library DrugMatrix
Set type: genes differentially expressed in rat or human cells and tissues after a compound
Resource: https://ntp.niehs.nih.gov/drugmatrix/

Up-regulated or higher (314):
Acaa2 Acp5 Acta2 Adgre5 Aif1 Akr1a1 Alas1 Aldh3a2 Alox5ap Amfr Anapc5 Ankrd13a Anxa1 Anxa2 Apobec1 Apoe Arhgap18 Arhgdib Arl8b Arpc1b Arrb2 Atp5f1a Atp5f1c Atp5po Atp6ap2
Atp6v1a Atp6v1c1 Baat Bach1 Bcap31 Bri3 Btf3 Bud23 C1qa C1qb C1qc C2 C3 Capg Card19 Cavin2 Cavin3 Ccl5 Ccl6 Cct2 Cd44 Cd48 Cd53 Cd63 Cd74
Cdc42 Cdc42ep3 Cdc50a Cdh1 Cdk19 Cdkn1c Ceacam1 Chst12 Clec4a3 Clta Cma1 Cnn2 Coa5 Col10a1 Col1a1 Col4a1 Col6a1 Col6a3 Col9a2 Cotl1 Cox5a Coxfa4l3 Cpa3 Cpne3 Cr1l
Csgalnact2 Cstb Ctla2a Ctsh Ctss Cxcl12 Ddx21 Ddx27 Degs1 Dgat2 Diaph1 Dlc1 Dnaja2 Dnase1l3 Dstn Eef1b2 Eef1g Ehd1 Ehd2 Eif3h Eif4a1 Emc6 Etfb Eva1b Ewsr1
F5 Fabp4 Farsb Fbxo9 Fcgr1a Fcgr3a Fcgrt Fcna Fermt3 Fgl2 Fkbp1a Flna Fmnl1 Fth1 Fuca1 G0s2 Gbe1 Gda Ggh Gja1 Glmp Glul Gmfg Gnb1 Gpnmb
Gpsm3 Gpx8 Gusb Hmgb1 Hmox1 Hp Hsbp1 Hspa5 Ibsp Id2 Id3 Ifngr1 Il16 Ilk Irf1 Itgb2 Itm2c Jak3 Jchain Kdelr2 Lamp2 Lamtor2 Laptm5 Lcn2 Lcp1
Ldha Ldhal1 Lepr Lgals1 Lgals3 Lgalsl Lilrb4 Limd2 LOC100910973 LOC120101643 LOC366772 LOC498277 Lrg1 Lrp1 Lsp1 Lyz2 Manf Ebf3 Marcks Mgmt Mgp Mif Mmp9 Morc3 Msrb1
Mt3 Mxd4 Myadm Myh9 Nap1l1 Nap1l4 Ndufb7 Nedd4 Ninj1 Nisch Nkg7 Nme2 Nomo1 Npc2 Npy Oas1k Os9 Ostf1 Papss1 Pcolce Pdlim1 Pgam1 Pgghg Pglyrp1 Phlda3
Plbd1 Plod2 Ppp1ca Ppp1r18 Prex1 Prr13 Psma6 Psmb4 Psmb9 Psme2 Ptpn11 Ptpn18 Ptpn6 Ptprc Pts Pttg1ip Rab11a Rab27a Rab29 Rab5if Rac1 Ran Rarres2 Rasa3 Rbm3
Rbpms2 Rhog Rnase3 Rnaset2 Rnf130 Rpl10a Rpl29 Rpl32 Rpl35a Rpl39 Rpl6 Rps17 Rps20 Rps3a Rps5 Rps7-ps20 Rps8 Rpsa RT1-Da RT1-DMb Rtl8a S100a9 Sdf4 Selenop Septin1
Septin2 Septin5 Septin9 Serping1 Sert1 Sh3bgrl3 Shisa5 Skap2 Slc40a1 Slco2b1 Smap2 Smpd1 Smpdl3a Snrpb Snw1 Snx5 Sod2 Son Sparc Spp1 Sptbn1 Sqor Srgn Ssr2 Stat3
Stk10 Tagln Tagln2 Taldo1 Tbc1d2b Tes Tgfbr1 Timp2 Tln1 Tmbim6 Tmed10 Tmem176a Tmem248 Tmem43 Tmem86a Tnc Tpm2 Tpm4 Tpsab1 Tpsb2 Tsc22d1 Txn1 Txnip Tyrobp Ubl3
Ugp2 Uqcrc2 Uqcrh Vcam1 Vim Vps29 Vsir Vwf Wbp1l Wdr1 Ybx1 Ywhag Zfp36l1 Zfp638

Down-regulated or lower (286):
Glcci1, Ghdc, Top1, Cxxc5, Cdkn2c, Copb2, Psma2, Mknk1, Ckap5, Furin, Ucp2, Kif15, Nxt1, Ube2b, Tuba1b, Pecr, Sod1, Dohh, Pnp, Tacr1, Ca2, Usp7, Abcb10, Abcb6, Prkar2a,
Ppp1cb, Bcas2, Rack1, Phospho1, Tcp1, Cggbp1, Gss, Apeh, Mrpl28, Hk1, Rec114, Hemgn, Inhbe, Dlgap5, Arf5, Prdx2, Cmpk2, Timm13, Abtb1, Ap2m1, Ppp1cc, Trak2, Ube2l6, Cnppd1, Sit1,
Fancd2, Ubl4a, Mmp14, Isca1, Fam174a, Cenpt, Actl6a, Tmcc2, Rgr, Alox15, Tfrc, Med25, Mxd3, Stmp1, Mylk2, Trir, Rrp7a, Mthfd2, Atosb, Nup210, Slc7a7, Bloc1s2, Ybx3, Plcl2, Cd37,
Babam2, Ndel1, Dek, Hmbs, Rrm1, Dennd5a, Wdr45, Ccna2, Gypc, Incenp, Gripap1, Serbp1, Mkrn1, Cdk1, Tprg1l, Vps51, Cdr2, Hdac1, Cd36, Hnrnpa1, Cdc45, Cnot8, H1f0, Hrg, Pld2,
Emb, Gsta2, Pip5k1b, Rps15, Mgat3, Eif5, H2ax, Slc30a9, Guk1, Smco4, Usp32, Adprs, Hectd1, Asxl1, Akt2, Asns, Pck2, Serpina3m, Shmt2, Rai14, Hnrnpm, Lig1, Glod5, Gata1, Ctbp1,
Ifit1, Stmn1, Pabir1, Atp5mc3, Ncapd2, Tmem14c, Tmpo, Cnpy3, Dut, Pgap6, Ppp1r9b, Sfpq, Mta2, Ncaph2, Bsdc1, Exoc3l4, Racgap1, Cdip1, Katnbl1, Rps6, Prc1, Gpcpd1, Ccni, Slc4a1, Dnmt1,
Ypel4, Gadd45a, Tubb4b, Selenbp1, Rbm10, Bcl2l13, Sars1, Mrps5, Gclm, Rhoc, Serf2, Cpeb4, Sltm, Mcm4, Mdc1, Setd1a, Mpp1, Cnp, Arhgap11a, Hprt1, Prf1, Nptxr, Fn3k, Slc16a1, Prps1,
Rsad2, Dhrs1, Cdc25b, Als2cl, Rps19, Hmgn3, Rfc3, Atp1b3, Rnf10, Kcnn4, Tpt1, S100a4, Nedd4l, Eef1e1, Faap24, Kgd4, Kifc1, Mgst1, Carhsp1, Scn4a, LOC120102456, Dnajc9, Snx3, Dctpp1, Pcna,
Smox, Khk, Dhrs11, Kel, Btg2, Zranb3, Zfand6, Bnip3l, Ebf1, Atad2, Hmga2, RGD1564906, Mpst, Tubb5, Pkib, Sdcbp, Urah, Fem1b, Adora3, Creg1, Padi3, Hmgb2, Banf1, Dot1l, Fcnb,
Mgat1, Mybl2, Dusp7, Stradb, Rapsn, Gclc, Nlgn2, Hp1bp3, Rbm8a, Ptp4a3, Usp5, Psmc4, Lrba, Rps10, Bpgm, Arl4a, Rmnd5a, Ypel3, Tmem256, Haus4, Kat2b, Alas2, Cndp1, Fam117a, Prph,
Alad, Hipk1, Wbp2, Kcna2, Mki67, Atp1a3, Nfe2, Arl5c, Fbxo7, Lig4, Hal, Anp32e, Clk3, Cyb5a, Ifrd2, Ubqln4, Rb1, Maf1, Calm3, Srsf5, Uba2, Fech, Urod, Xpo7, Memo1,
Rpl10, Mob2, Kntc1, Psmd5, Psmb7, Bola3, Slc6a18, Swi5, Lbr, Minpp1, Fam76a

Gene set: Etoposide-188 mg/kg in Corn Oil-Rat-Bone marrow-3d
